K562 IOX2 100NM 24H
Homo sapiens, Enrichr library Sciplex Drug Perturbation Signatures 2025

Set type: genes differentially expressed after treatment with a drug or compound
Resource: https://jaspar.elixir.no/

Up-regulated or higher (498):
AARS1 ACER3 ACSL3 ACSM3 ACSS2 ACTN4 ACVR1 ADAM17 ADNP AFDN AFG1L AGO2 AIG1 ALKBH5 AMFR ANKRD11 ANKRD23 ANTXR2 APTX ARHGAP18 ARHGAP21 ARHGAP6 ARID1A ARID1B ARID4B
ARL15 ASAP1 ASCC3 ASXL2 ATF6 ATP11A ATP2A2 ATP6V0E1 ATP6V1D AUP1 BAG6 BAHD1 BCAT1 BCKDHB BCL2L1 BCR BIRC6 BLM BPTF BRD4 BRWD1 CA8 CALN1 CALU CAPZA1
CARS2 CAVIN1 CCDC125 CCDC137 CCDC47 CCNK CCT2 CD44 CDCA5 CEBPZ CENPK CFLAR CHAF1A CLASP2 CLCN6 CLCN7 CLEC16A CLOCK CLPX CMC1 CMC2 CNOT10 CNOT4 CNTNAP2 COPG2
COX7A2 COX8A CPED1 CRKL CRPPA CTCFL CTDSPL2 CTNNA1 CTNNAL1 CTSD CUL5 DAG1 DARS1 DCAF7 DDI2 DDX10 DEPDC1 DHCR7 DLGAP3 DNAH14 DNAJB14 DNAJC11 DNAJC6 DNAJC8 DNM1
DRC8 DSTYK DYNC2I1 DYRK1A EDEM3 EEF2 EIF2S1 EIF2S3 EIF3B EIF4E EIF4G1 ELAVL1 ELF2 ELK4 ELL2 ELP3 EMP3 EMSY ENOSF1 EP300 EPC1 EPC2 ERCC1 ERI1 ERMAP
ESRRB ESYT1 EZR FAF1 FAM3C FANCI FANCL FARP2 FARS2 FASN FBXL17 FBXL4 FBXO11 FBXO42 FBXW4 FCHSD2 FDPS FHIT FLOT1 FLOT2 FLVCR1 FOXO3 FRRS1 GALNT5 GBE1
GCN1 GIGYF2 GMDS GMPR GMPS GOLGA1 GOLM2 GPAT3 GPBP1 GPC5 GSE1 GSPT1 GTF3C2 HADHB HBA2 HBE1 HBZ HDAC8 HELZ HERC2 HERC4 HFM1 HIVEP1 HMBS HMGCS1
HNRNPD HNRNPH1 HNRNPU HSF1 IARS1 IDI1 IFT25 IGF2BP2 ILRUN IMMT INSIG1 INTU IPO11 IQCB1 ITGA5 KAT6A KATNA1 KCNK1 KDM2B KDM4B KIDINS220 KIF13A KIF2A KIF3B KLHL18
KPNA3 KRT18 KRT19 KSR1 LAMP1 LCOR LDHA LDLRAD3 LMLN LOC112694756 LPCAT3 LPGAT1 LPIN1 LRCH3 LRP12 LRRC8A LRRFIP2 LTBP1 LTBP4 LYN LYSMD3 MACO1 MAN1A1 MAP4K3 MAPK8
MARCHF3 MARCHF6 MARK3 MBD4 MED13L MGRN1 MICAL3 MICU1 MIDN MIPOL1 MIS18A MORC3 MORF4L1 MPG MRTFB MTERF3 MTHFD2L MTHFR MTMR14 MTMR9 MTREX MYLIP MYO19 NAA25 NCAM2
NCAPD3 NCAPG2 NCOA6 NDUFA10 NFAT5 NFATC2IP NFATC3 NIPBL NKTR NLK NOLC1 NPC1 NPEPPS NR6A1 NRIP1 NUDCD3 NUMB NUP188 ODF2 OSBPL9 OSTM1 P4HA1 PAFAH1B2 PARD3B PCNT
PDPK1 PDS5A PFKFB4 PFN1 PHF20 PHGDH PHIP PHKB PICALM PIGL PIGN PIK3C2A PIP4K2A PITX1 PKN1 PLCL1 PLEC POLE POLG2 PPARD PPM1B PPM1D PPP1R21 PPP1R9B PPP6R3
PRCC PRR16 PSMA5 PSMB1 PTGER3 PTGES2 PTH2R PTK2 PTK2B PTPN1 PUM2 PWP1 QPCTL RAB10 RAB1A RAB28 RAB3GAP1 RAB5A RABGAP1L RAD51B RAI14 RALGAPB RAP1A RAPGEF2 RB1CC1
RBFOX2 RBM39 RBM5 RBMX RCC2 RCOR1 RECQL REDIC1 RERE REST RFC3 RFWD3 RIC1 RNF216 RNF4 RNPS1 ROCK2 RPL12 RPL13A RPL32 RPL35A RPL37A RPL4 RPL8 RPL9
RPLP2 RPS11 RPS16 RPS6KA3 RPS9 RSBN1 RSF1 RSPH3 RSRP1 RTN4 SAFB SAMTOR SBF2 SCN9A SDCCAG8 SEC11A SEL1L3 SELENOI SERINC3 SERPINB1 SETD5 SHISA5 SIN3A SIPA1L3 SIRAL2
SLC20A1 SLC25A16 SLC25A17 SLC25A2 SLC25A37 SLC2A13 SLC33A1 SLC38A10 SLC43A3 SLC6A8 SLC7A11 SMAD2 SMARCC1 SMG5 SMYD3 SNF8 SNRPE SNX29 SOAT2 SORT1 SOS2 SP3 SPAG9 SPG11 SPG7
SQLE SRPK2 SRRM1 SRSF4 SSBP2 ST3GAL2 STARD4 STAT3 STK40 STRN STXBP5 STYXL1 SULT1A2 SUPT6H SUSD1 SYCP2L TAF1 TBC1D20 TBC1D23 TBC1D5 TBPL1 TCERG1 TCN1 TENM1 TET1
TFF1 TFPI TGFB1 THRB TIMP1 TMCO1 TMED8 TMEM116 TMEM131L TMEM154 TMEM181 TMEM192 TMEM41B TNFRSF1B TNRC18 TOM1 TOP2B TP53BP2 TPR TRAM2 TRIP12 TRNAU1AP TRPC4AP TRPS1 TSC22D2
TUBB6 UBE2D2 UBE2E1 UBE2R2 UBIAD1 UGGT1 ULK4 UNC13D UQCRQ URB2 USO1 USP20 USP3 USP34 USP4 USP49 USP9X VDAC2 VPS50 VTI1A VWDE WAPL WARS1 WARS2 WDR44
WDTC1 WHRN WNK1 WWP1 XKR3 XPO1 XRRA1 YME1L1 ZBTB35 ZBTB38 ZC3H13 ZC3H18 ZKSCAN1 ZMYND8 ZNF124 ZNF395 ZNF431 ZNF586 ZNF609 ZNF800 ZNFX1 ZYG11B ZZZ3

Down-regulated or lower (499):
CREB5, RCSD1, PPP2R5A, MSI2, NUP160, TBL1X, TUT4, RAB14, FAM13B, NBAS, LRRFIP1, TACC3, RPS2, EGFL7, RNF213, MRTFA, DNAJC9, NDUFV1, USP47, TNFRSF10A, PTBP2, RANBP10, SLCO2B1, ECE1, RPL15,
RPS6KA5, EPS15, RAB7A, KLHL22, CUX1, SLC25A12, RPS29, AP3B1, AMOTL1, ADGRV1, RIPOR3, SPTBN1, FBXO17, SNX8, PEAK1, CALR, HNRNPLL, DIAPH1, ZBTB11, DYNC1LI2, UBTF, PPP1R12A, NDE1, JMJD1C, AGAP3,
CDR2, STAG2, UBR5, NAP1L1, H2BC8, PRAME, LUZP1, TEX15, MKLN1, FKBP3, MYO3B, TNPO3, ABHD5, MCU, USP15, SSH2, PNPT1, NRF1, TOP2A, ATXN10, FAM135A, PDZD8, SERPINA2, APOC1, PMEPA1,
CHCHD3, ARK2N, B2M, NSD2, PXDN, ALDH1A1, SYK, TRIT1, EVL, LRRC61, AK1, VKORC1L1, RFX3, ASPM, XRCC5, SLC25A5, CCT3, SBNO1, AATF, CERS6, ATG13, TESK2, TRIM24, KRT8, PHTF2,
SNX3, NOL10, MED12, CCDC18, RPS15, PGPEP1, PAFAH1B1, KDM5B, DCAKD, SPAST, TALDO1, ST6GAL1, XPOT, KHDC4, EIF5B, ENO1, RFX2, MAPKAP1, VIM, POLR2B, RPL30, CCNY, SMC4, MPHOSPH9, TAOK1,
FNDC3A, ETFA, MIDEAS, ZNF518A, GGPS1, POFUT4, JARID2, PSMD11, YY1AP1, DOCK11, TTC3, HSP90B1, MKI67, RPL35, DENND1B, TUBB, CKAP5, KIF4A, DIP2B, SLC38A1, ARL5A, TBCE, MAP4, FAM193B, MADD,
PNISR, AQR, SUZ12, RNF115, EFR3A, MPZL1, PLOD1, NSMCE2, BUB1B, RILPL1, EML4, FBH1, STAT5B, PKN2, BAZ1B, FKBP5, SSBP3, GATAD2A, GINM1, MRPL13, DCHS2, SET, GPR107, KIF2C, CYTH3,
MBNL2, GLRX3, FNDC3B, EPB41, NOP58, LRRC41, PDE4D, MECP2, PITPNM2, DHDDS, SUGP2, CEP170, MACC1, ATXN2, POM121C, ASH1L, GTF2IRD1, NPRL3, FLT1, SPATS2, SMG1, RBPJ, IPO7, PRRC2C, COP1,
ARHGAP35, CDC27, KIAA0319L, CSNK2A2, SFTPA2, HIP1, ANKIB1, MRPS27, ENOX2, CLASP1, TRIM33, ST3GAL3, RPRD1A, OGT, LNX1, DEAF1, RAB3GAP2, HSPB1, CARD8, KDM3B, PTPN7, TEAD1, EXOC2, TAF1D, SAMD4A,
TTC28, TXNRD1, MELK, SPPL2A, TFRC, IREB2, FAM193A, CBFA2T2, NEK7, COMMD10, CCDC57, KRIT1, DNAJC2, MAP4K5, CUTA, DNASE1, EDARADD, HIF1A, HP1BP3, PRKRIP1, LIMS1, SLC9A1, ACSL4, PUS7L, TUBA1B,
SLC25A13, LRBA, CARD11, UBR4, ANXA1, EZH1, GLUL, NALF1, IL13RA1, PRKD3, GFOD1, PIAS1, GATA2, BSG, COA7, PPP1CA, TRUB2, PHACTR4, TMCC1, PDSS2, PARG, NSMAF, FBXO28, UBR3, QSER1,
CDC45, DNAJC5, CEP85, GTF2H3, CDC42, RIC8B, GNA12, TAPBP, PUS7, ABCC5, NUP93, ACACA, EIF2B3, GPSM2, RPS8, WDR26, UBXN7, HLTF, HSPG2, FBXL13, TBL1XR1, PCDH9, GALNT11, NCAPD2, NOL11,
CRK, SENP5, NASP, B4GALT5, SFPQ, PRKDC, NAP1L4, MAP1B, CTNNBIP1, DIAPH3, IDE, ATP5MC3, CCT8, FLNA, GALNT15, QRICH1, FAM133B, TMEM165, ITGB1, CEP44, GATAD2B, SYNJ2, EEF1B2, KMT2C, RPRD2,
P2RX1, LUC7L, DLGAP4, DLGAP5, RPL23, RARS2, ZFYVE28, RBM10, COTL1, MTCL2, PDE7A, MYO9B, MICU2, TCAF1, ARHGAP11B, ZFPM2, SOAT1, INTS8, PPARGC1B, TUBD1, SP100, UBE3D, GPCPD1, SLC39A11, GART,
SEPTIN9, EXT1, SLA2, UBE2H, NFYC, GFPT1, MTCL1, NUP214, DHX34, FBXW7, CELF2, UGGT2, EEF2K, ITGA2B, RNF24, MGAT5, BICD1, LRIF1, GNAS, EXOSC1, ECD, CLIP1, CMSS1, ZEB2, TPI1,
CCAR1, HOMER1, PI4KA, CENPE, ELOVL5, ACTR2, CSDE1, MAD1L1, SMIM44, PA2G4, UPF3B, NDC1, KMT2A, MGST3, PSMA7, ZFAND3, XPR1, KANSL1, STEAP1B, PCSK7, POLH, RBM15, SLC20A2, H2AC6, ADGRB3,
NIBAN1, ADAT2, MAN2A1, MRPS10, AP2B1, KNTC1, SCAF8, SMCHD1, EZH2, CAPNS1, UQCRC1, UBAC1, RPLP0, WWOX, CHCHD2, DESI2, RB1, PDCD6IP, LARP4, UCK2, AKAP10, MINDY3, TFCP2, BLTP3A, MDN1,
PLEKHA5, RPS6KC1, SGMS1, CCDC6, ANK1, TCP1, KCNQ5, CHST11, MACF1, NR2C2, TIAM2, MMS22L, XPO4, IMMP2L, POLR3E, RHOA, SECISBP2L, ASPH, MON2, NARS1, RBBP4, DENND4A, BMPR1A, ITFG1, MAZ,
RPS5, KIF14, TAF15, SLC30A9, HSP90AA1, TRIM25, RCL1, PDIA3, GAPVD1, RPL28, TAGLN2, DGLUCY, RABEPK, AVL9, PAICS, YTHDF3, HSPA5, EIF3H, TRIM5, ZER1, ATRX, FOXK1, CCDC88A, PDS5B, PIP5K1A,
COASY, ATAD2, UBR1, ORC3, HMGA1, SFXN1, PARK7, PFKFB3, RAB11FIP1, SRGN, ABL2, RNF38, OLA1, TMEM39B, EMC3, FGF13, NARS2, NSD1, NUDT5, CMC4, RACK1, PSME4, SRSF3, EPHB6
